Organism: Homo sapiens
Source: Harmonizome dataset CMAP Signatures of Differentially Expressed Genes for Small Molecules
Set type: small molecule perturbation
Association: gene-small molecule associations by differential expression of gene following small molecule perturbation
Measurement: gene expression by microarray

Increased expression (100):
- ARHGEF17 (Rho guanine nucleotide exchange factor 17)
- ATN1 (atrophin 1)
- BICDL1 (BICD family like cargo adaptor 1)
- BIRC3 (baculoviral IAP repeat containing 3)
- BRSK2 (BR serine/threonine kinase 2)
- C1orf116 (chromosome 1 open reading frame 116)
- CACNB1 (calcium voltage-gated channel auxiliary subunit beta 1)
- CADM1 (cell adhesion molecule 1)
- CADM3 (cell adhesion molecule 3)
- CALR (calreticulin)
- CCL27 (C-C motif chemokine ligand 27)
- CCN1 (cellular communication network factor 1)
- CD7 (CD7 molecule)
- CDH15 (cadherin 15)
- CDHR2 (cadherin related family member 2)
- CEACAM5 (CEA cell adhesion molecule 5)
- CEBPB (CCAAT enhancer binding protein beta)
- CFAP410 (cilia and flagella associated protein 410)
- CHAC1 (ChaC glutathione specific gamma-glutamylcyclotransferase 1)
- CHODL (chondrolectin)
- CHRNA2 (cholinergic receptor nicotinic alpha 2 subunit)
- CST4 (cystatin S)
- CXCL2 (C-X-C motif chemokine ligand 2)
- CXCL8 (C-X-C motif chemokine ligand 8)
- DDIT3 (DNA damage inducible transcript 3)
- DDIT4 (DNA damage inducible transcript 4)
- DENND3 (DENN domain containing 3)
- DNAJB9 (DnaJ heat shock protein family (Hsp40) member B9)
- EPM2A (EPM2A glucan phosphatase, laforin)
- EPOR (erythropoietin receptor)
- FOSL2 (FOS like 2, AP-1 transcription factor subunit)
- FSCN3 (fascin actin-bundling protein 3)
- FXYD2 (FXYD domain containing ion transport regulator 2)
- GADD45B (growth arrest and DNA damage inducible beta)
- GATA4 (GATA binding protein 4)
- GREB1L (GREB1 like retinoic acid receptor coactivator)
- GTPBP1 (GTP binding protein 1)
- H2BC17 (H2B clustered histone 17)
- HERPUD1 (homocysteine inducible ER protein with ubiquitin like domain 1)
- HNF1A (HNF1 homeobox A)
- HNMT (histamine N-methyltransferase)
- HYOU1 (hypoxia up-regulated 1)
- ICAM2 (intercellular adhesion molecule 2)
- IL22RA1 (interleukin 22 receptor subunit alpha 1)
- IL6 (interleukin 6)
- INHBA (inhibin subunit beta A)
- INPP5J (inositol polyphosphate-5-phosphatase J)
- IRF4 (interferon regulatory factor 4)
- JUND (JunD proto-oncogene, AP-1 transcription factor subunit)
- KANSL1L (KAT8 regulatory NSL complex subunit 1 like)
- KCNMB1 (potassium calcium-activated channel subfamily M regulatory beta subunit 1)
- KHSRP (KH-type splicing regulatory protein)
- KIR2DL5A (killer cell immunoglobulin like receptor, two Ig domains and long cytoplasmic tail 5A)
- KLHL25 (kelch like family member 25)
- KYNU (kynureninase)
- LAT2 (linker for activation of T cells family member 2)
- LIF (LIF interleukin 6 family cytokine)
- LMO2 (LIM domain only 2)
- LRFN4 (leucine rich repeat and fibronectin type III domain containing 4)
- LTBP4 (latent transforming growth factor beta binding protein 4)
- MATN1 (matrilin 1)
- MBD2 (methyl-CpG binding domain protein 2)
- MT1F (metallothionein 1F)
- MT1M (metallothionein 1M)
- MUC4 (mucin 4, cell surface associated)
- MYL4 (myosin light chain 4)
- NNAT (neuronatin)
- NUPR1 (nuclear protein 1, transcriptional regulator)
- NYNRIN (NYN domain and retroviral integrase containing)
- OPN1SW (opsin 1, short wave sensitive)
- PCDH1 (protocadherin 1)
- PCGF2 (polycomb group ring finger 2)
- PCK2 (phosphoenolpyruvate carboxykinase 2, mitochondrial)
- PDIA4 (protein disulfide isomerase family A member 4)
- PHLDA1 (pleckstrin homology like domain family A member 1)
- PMFBP1 (polyamine modulated factor 1 binding protein 1)
- PPP1R15A (protein phosphatase 1 regulatory subunit 15A)
- PRAF2 (PRA1 domain family member 2)
- PTGS2 (prostaglandin-endoperoxide synthase 2)
- PTPRR (protein tyrosine phosphatase receptor type R)
- PXDC1 (PX domain containing 1)
- RABEP1 (rabaptin, RAB GTPase binding effector protein 1)
- RGS6 (regulator of G protein signaling 6)
- RND1 (Rho family GTPase 1)
- RUNX1 (RUNX family transcription factor 1)
- SBNO2 (strawberry notch homolog 2)
- SDF2L1 (stromal cell derived factor 2 like 1)
- STC2 (stanniocalcin 2)
- STEAP4 (STEAP4 metalloreductase)
- TBX2 (T-box transcription factor 2)
- TEF (TEF transcription factor, PAR bZIP family member)
- TGFB2 (transforming growth factor beta 2)
- TGM4 (transglutaminase 4)
- TLN1 (talin 1)
- TP53I11 (tumor protein p53 inducible protein 11)
- TRD (T cell receptor delta locus)
- TRIB3 (tribbles pseudokinase 3)
- TRIM3 (tripartite motif containing 3)
- TRIO (trio Rho guanine nucleotide exchange factor)
- ZFHX3 (zinc finger homeobox 3)

Decreased expression (96):
- ADAM15 (ADAM metallopeptidase domain 15)
- AGPAT3 (1-acylglycerol-3-phosphate O-acyltransferase 3)
- AK5 (adenylate kinase 5)
- ANKH (ANKH inorganic pyrophosphate transport regulator)
- ANKRD36 (ankyrin repeat domain 36)
- ARHGAP24 (Rho GTPase activating protein 24)
- ASH1L (ASH1 like histone lysine methyltransferase)
- ASPSCR1 (ASPSCR1 tether for SLC2A4, UBX domain containing)
- BEX1 (brain expressed X-linked 1)
- CCDC88A (coiled-coil and HOOK domain protein 88A)
- CPAP (centrosome assembly and centriole elongation protein)
- CYP2R1 (cytochrome P450 family 2 subfamily R member 1)
- DCBLD2 (discoidin, CUB and LCCL domain containing 2)
- DENND5B (DENN domain containing 5B)
- DEPDC1 (DEP domain containing 1)
- DNAL4 (dynein axonemal light chain 4)
- E2F8 (E2F transcription factor 8)
- EDIL3 (EGF like and discoidin domains 3)
- EHF (ETS homologous factor)
- EIF2S3 (eukaryotic translation initiation factor 2 subunit gamma)
- EMSY (EMSY transcriptional repressor, BRCA2 interacting)
- ENTPD5 (ectonucleoside triphosphate diphosphohydrolase 5)
- EYA4 (EYA transcriptional coactivator and phosphatase 4)
- FGF23 (fibroblast growth factor 23)
- FLRT3 (fibronectin leucine rich transmembrane protein 3)
- FOXN2 (forkhead box N2)
- FPGT (fucose-1-phosphate guanylyltransferase)
- GATC (glutamyl-tRNA amidotransferase subunit C)
- GDPD3 (glycerophosphodiester phosphodiesterase domain containing 3)
- GLTP (glycolipid transfer protein)
- GNA14 (G protein subunit alpha 14)
- GSTCD (glutathione S-transferase C-terminal domain containing)
- GUCY1A1 (guanylate cyclase 1 soluble subunit alpha 1)
- GUF1 (GTP binding elongation factor GUF1)
- H1-3 (H1.3 linker histone, cluster member)
- H1-4 (H1.4 linker histone, cluster member)
- H2AC17 (H2A clustered histone 17)
- H2BC11 (H2B clustered histone 11)
- H4C3 (H4 clustered histone 3)
- HACD3 (3-hydroxyacyl-CoA dehydratase 3)
- HAS2 (hyaluronan synthase 2)
- HSPA2 (heat shock protein family A (Hsp70) member 2)
- IFI6 (interferon alpha inducible protein 6)
- IFNA17 (interferon alpha 17)
- KIAA1549L (KIAA1549 like)
- KIRREL1 (kirre like nephrin family adhesion molecule 1)
- KLF13 (KLF transcription factor 13)
- KLHL3 (kelch like family member 3)
- LOC100286895 (cell division cycle 27 homolog pseudogene)
- LRP3 (LDL receptor related protein 3)
- LRP4 (LDL receptor related protein 4)
- LRRC23 (leucine rich repeat containing 23)
- MAGEA6 (MAGE family member A6)
- MAP3K2 (mitogen-activated protein kinase kinase kinase 2)
- METTL16 (methyltransferase 16, RNA N6-adenosine)
- MIS18BP1 (MIS18 binding protein 1)
- MTNAP1 (mitochondrial nucleoid associated protein 1)
- NABP1 (nucleic acid binding protein 1)
- NFIX (nuclear factor I X)
- NR1D2 (nuclear receptor subfamily 1 group D member 2)
- PACS1 (phosphofurin acidic cluster sorting protein 1)
- PALMD (palmdelphin)
- PLEKHA2 (pleckstrin homology domain containing A2)
- PMCH (pro-melanin concentrating hormone)
- POLR2J2 (RNA polymerase II subunit J2)
- PRKAB2 (protein kinase AMP-activated non-catalytic subunit beta 2)
- PRR14L (proline rich 14 like)
- PWAR5 (Prader Willi/Angelman region RNA 5)
- RASSF8 (Ras association domain family member 8)
- RBBP5 (RB binding protein 5, histone lysine methyltransferase complex subunit)
- RFX7 (regulatory factor X7)
- RSRC1 (arginine and serine rich coiled-coil 1)
- S100A4 (S100 calcium binding protein A4)
- SCD5 (stearoyl-CoA desaturase 5)
- SCUBE3 (signal peptide, CUB domain and EGF like domain containing 3)
- SCYL2 (SCY1 like pseudokinase 2)
- SDC3 (syndecan 3)
- SIGLEC15 (sialic acid binding Ig like lectin 15)
- SMAD5 (SMAD family member 5)
- SMG1 (SMG1 nonsense mediated mRNA decay associated PI3K related kinase)
- SNORA21 (small nucleolar RNA, H/ACA box 21)
- SPIN1 (spindlin 1)
- SSR3 (signal sequence receptor subunit 3)
- TAF15 (TATA-box binding protein associated factor 15)
- TANC2 (tetratricopeptide repeat, ankyrin repeat and coiled-coil containing 2)
- TEAD1 (TEA domain transcription factor 1)
- TENM4 (teneurin transmembrane protein 4)
- TIPRL (TOR signaling pathway regulator)
- TMEM209 (transmembrane protein 209)
- TRIM9 (tripartite motif containing 9)
- VASH2 (vasohibin 2)
- VGLL3 (vestigial like family member 3)
- ZNF124 (zinc finger protein 124)
- ZNF350 (zinc finger protein 350)
- ZNF669 (zinc finger protein 669)
- ZWILCH (zwilch kinetochore protein)

Set: cloperastine-4271
